Gene list: BRD-K92301463_-666_HA1E_6.0_h_10.0_um
Species: Homo sapiens
Database: Harmonizome dataset LINCS L1000 CMAP Signatures of Differentially Expressed Genes for Small Molecules
Set type: small molecule perturbation
Association: gene-small molecule associations by differential expression of gene following small molecule perturbation
Measurement: gene expression by L1000 assay

Increased expression (34):
- NPC1 (NPC intracellular cholesterol transporter 1)
- MUC5B (mucin 5B, oligomeric mucus/gel-forming)
- ADM (adrenomedullin)
- HSPA8 (heat shock protein family A (Hsp70) member 8)
- AZGP1 (alpha-2-glycoprotein 1, zinc-binding)
- BAG3 (BAG cochaperone 3)
- HMOX1 (heme oxygenase 1)
- AKR1C1 (aldo-keto reductase family 1 member C1)
- ME1 (malic enzyme 1)
- UCHL1 (ubiquitin C-terminal hydrolase L1)
- CA12 (carbonic anhydrase 12)
- NQO1 (NAD(P)H quinone dehydrogenase 1)
- TXNRD1 (thioredoxin reductase 1)
- LHFPL2 (LHFPL tetraspan subfamily member 2)
- SLC7A11 (solute carrier family 7 member 11)
- PTN (pleiotrophin)
- CRIM1 (cysteine rich transmembrane BMP regulator 1)
- AKR1C3 (aldo-keto reductase family 1 member C3)
- CD55 (CD55 molecule (Cromer blood group))
- ABCG1 (ATP binding cassette subfamily G member 1)
- ATP1B1 (ATPase Na+/K+ transporting subunit beta 1)
- RGS2 (regulator of G protein signaling 2)
- GCLM (glutamate-cysteine ligase modifier subunit)
- HSPA1A (heat shock protein family A (Hsp70) member 1A)
- DUSP5 (dual specificity phosphatase 5)
- IER5 (immediate early response 5)
- HSPA2 (heat shock protein family A (Hsp70) member 2)
- HSPA6 (heat shock protein family A (Hsp70) member 6)
- CHIC2 (cysteine rich hydrophobic domain 2)
- UGDH (UDP-glucose 6-dehydrogenase)
- FRY (FRY microtubule binding protein)
- 1060P11.3
- KYNU (kynureninase)
- DNAJB1 (DnaJ heat shock protein family (Hsp40) member B1)

Decreased expression (15):
- CPE (carboxypeptidase E)
- HOXA5 (homeobox A5)
- THBS2 (thrombospondin 2)
- RGS5 (regulator of G protein signaling 5)
- CCDC85B (coiled-coil domain containing 85B)
- MGP (matrix Gla protein)
- DPYSL3 (dihydropyrimidinase like 3)
- ACTA2 (actin alpha 2, smooth muscle)
- ISG15 (ISG15 ubiquitin like modifier)
- ABAT (4-aminobutyrate aminotransferase)
- PXDN (peroxidasin)
- ASPN (asporin)
- ZMIZ1 (zinc finger MIZ-type containing 1)
- LRRC41 (leucine rich repeat containing 41)
- OLFM4 (olfactomedin 4)
